Facilitates Quantitative Ns-Dadm Myocardium GSE163215 1
Mus musculus, Enrichr library RNAseq Automatic GEO Signatures Mouse

Study: GSE163215
Set type: genes differentially expressed between conditions of a GEO RNA-seq study

Up-regulated or higher (249):
1700025G04Rik Aars1 Abca7 Abra Abtb2 Acox2 Acsf2 Acta1 Adcy7 Agt Aifm2 Alas1 Alox5ap Amot Anxa11 Por Arhgap24 Arid5a Arln Arpc1b Atf4 Atf5 Atl2 Baiap2 Bcam
Bcl3 Bcl6 Bmal1 Bnip3 C1qa C1qb C1qc C2cd2 C3 C4b Ca14 Cblc Ccl6 Ccl9 Ccn2 Ccr1 Cd14 Cd163 Cd53 Cd74 Cdkn1a Cebpb Cfp Chd3 Chid1
Clcnkb Clock Cngb3 Cnksr1 Cnksr2 Cobll1 Cotl1 Csf1r Csrnp1 Ctla4 Ctsl Ctss Cxcl14 Dab2ip Dct Dennd3 Dusp1 Dusp18 Enah Enpep Entpd1 Epha2 Erdr1x Ermard Etv5
F13a1 Fcgr2b Fcgr4 Fcna Fhl1 Flnc Folr2 Frmd4b Ftl1 Fyb1 Gabra1 Gbp6 Gcnt2 Gdf15 GM9747 Gpr65 Gpx1 Grn Gsta1 Gsta5 Gys1 H2-D1 Hip1r Hivep2 Hjv
Hmga1 Hmox1 Hpcal1 Hr Hsd11b1 Hspa1l Ier5 Ifi204 Ifi27 Igha Inpp5a Ip6k3 Irs2 Itgam Itgb2 Itgb5 Junb Kank1 Kcnd2 Klhl34 Krt80 Lair1 Lamp1 Laptm5 Lcp2
Lgals3bp Lgi1 Lgmn Lmcd1 Lmod2 Lpin3 Lrp5 Lrrc52 Ltc4s Lyrm7 Lyve1 Mafb Maff Map2k3 Mapkapk2 Mapkapk3 Mical2 Mmp9 Mpeg1 Mreg Mt1 Mt2 Mthfd2 Mttp Myh14
Myo5b Myot Mypn Nckap1l Neurl3 Nfil3 Nmral1 Nnt Myc Nqo1 Nr4a1 Nrap Nt5c2 Olfml2b Or2y7 Otud1 P4hb Pacsin1 Palmd Pdlim4 Perm1 Phka1 Phospho1 Phyhd1 Pilra
Pla2g12a Plin3 Pltp Pnrc1 Popdc3 Ppard Ppip5k1 Ppp1r15a Ptprj Pmp22 Rab5if Rap1gap2 Rapgef1 Rcan1 Rhobtb3 Rnaset2a Rnd1 Zfp36 Rps6ka2 Rrp12 Rusc2 Sat1 Scn4b Scube2 Sema3f
Sla Septin9 Serpina3i Serping1 Sh3bp4 Sh3pxd2a Siglec1 Sik1 Sipa1l2 Slc11a1 Slc25a25 Snd1 Snta1 Spsb1 Sqstm1 Srxn1 St3gal2 Stat3 Stum Sumo3 Synpo Syt12 Tbl1xr1 Tgfb3 Tgfbi
Tinagl1 Tiparp Tmbim1 Tmcc3 Tmem100 Tmem232 Tmem273 Tnip1 Tnxb Tpm2 Tpt1-ps3 Trf Trpm2 Tubb6 Tubg1 Uck2 Ucp2 Ugp2 Vps37c Wdfy1 Yjefn3 Zfand3 Zmynd15 Zxda

Down-regulated or lower (250):
9530068E07Rik, 9930111J21Rik2, Abca4, Abracl, AC109138.1, Adcy5, Adgrl1, Adra1b, Adra1d, Afdn, Afmid, AI593442, Ajuba, Akr1b10, Aldob, Antxr2, Ap1s2, Armcx3, Armcx4, Atp1b2, B3galt2, BC067074, Bche, Bcl11a, Bex1,
Bhlhb9, Btbd3, Cacna1g, Cacna2d1, Cadm4, Camk2b, Carns1, Ccdc141, Ccnd2, Ccng1, Cdh4, Cdkl1, Cdkl5, Cds1, Cdsn, Celsr1, Cep290, Cers4, Cfap36, Chsy1, Clcn1, Col6a6, Cpn2, Crebl2, Cubn,
Cxxc5, Cyfip2, Cyp39a1, D7Ertd443e, Dach1, Dbh, Dcaf12l1, Dipk2a, Doc2g, Dpysl3, Eeig1, Efnb2, Efnb3, Eid1, Eml5, Entpd4, Entpd4b, Epb41l3, Etl4, Fam169a, Fam217b, Fam78a, Fign, Fkbp10, Fli1,
Frem2, Fstl4, Gal3st2c, Gal3st3, Gfra4, Gja1, Gjc1, Gm10297, Gm13341, Gm15446, Gm16867, Gm20716, Gm21769, Gm29216, Gm2a, Gm42927, Gm9923, Gnai1, Gpr155, Gpr22, Gpr27, Grhl2, Grin2d, Hcn2, Hdac9,
Heatr5b, Helt, Hmgb3, Hmgcs2, Hnmt, Hrc, Hsd17b7, Hsph1, Ide, Il15, Irx2, Isoc1, Itk, Kcna2, Kcna4, Kcnd3, Kcne1, Kcnip2, Kcnk2, Kctd12b, Kif26b, Kif3a, Klhl23, Klhl41, Kyat3,
Laptm4b, Lgr6, Lrrc14b, Lrrc15, Lrrc4b, Ltbp1, Mapk10, Masp1, Mat2b, Mblac2, Meox2, Mest, Mfap3l, Mrm1, mt-Atp6, mt-Atp8, mt-Co1, mt-Cytb, mt-Nd1, mt-Nd2, mt-Nd3, mt-Nd4, mt-Nd6, Mtrnr2l7, Mybpc3,
Myom2, Naa35, Nbea, Ndrg4, Nfat5, Nr0b2, Nrbp2, Nrg2, Nrxn1, Nt5dc2, Ntm, Ogdhl, Or2v2, Paqr9, Pcdhb20, Pde1c, Pdp1, Penk, Perp, Pfkfb1, Phf24, Phka2, Phyhip, Pirt, Pla2g3,
Pla2g5, Plxnb1, Podxl2, Ppif, Ppil1, Ppp1r14c, Ppp1r3d, Prkcq, Prlr, Prps2, Prune2, Pttg1, Pxdn, Rab40b, Rbpms2, Rgs6, Rgs7bp, Rnf207, Rorb, Rtl8a, Rtl8b, Sacs, Sdc2, Sema5b, Sema6d,
Sh2d4a, Shisa6, Slc16a7, Slc26a10, Slc29a2, Slc36a2, Slc4a3, Slc4a7, Slc6a17, Smoc2, Smpx, Snn, Sorcs2, Sox12, Sox4, Spta1, Srpk3, Stc2, Strip2, Sycp2, Syde2, Synj2, Syt7, Tars3, Tesmin,
Tfpi, Tgtp2, Tmem164, Tmem35a, Tmem41a, Tmem47, Tmem64, Tmem72, Tmt1a, Tmtc4, Tmx1, Tox3, Tpm1, Trib2, Tspan12, Tspan7, Tspyl4, Usp20, Vopp1, Ybx2, Zc4h2, Zfp141, Zfp51, Zfp708, Zmym2
